Set: CPC006 TYKNU 6H-ag14361-25.0
Species: Homo sapiens
Database: Enrichr library LINCS L1000 Chem Pert
Set type: genes differentially expressed after treatment with a drug or compound
Resource: https://clue.io/

Up-regulated or higher (140):
- AAK1 (AP2 associated kinase 1)
- ABI2 (abl interactor 2)
- ACKR4 (atypical chemokine receptor 4)
- ADAMTS8 (ADAM metallopeptidase with thrombospondin type 1 motif 8)
- ADRA2A (adrenoceptor alpha 2A)
- ADRA2B (adrenoceptor alpha 2B)
- ADRB2 (adrenoceptor beta 2)
- AFF1 (ALF transcription elongation factor 1)
- AGER (advanced glycosylation end-product specific receptor)
- AKAP13 (A-kinase anchoring protein 13)
- APOA1 (apolipoprotein A1)
- ARHGAP32 (Rho GTPase activating protein 32)
- ARL2BP (ARF like GTPase 2 binding protein)
- ASAP2 (ArfGAP with SH3 domain, ankyrin repeat and PH domain 2)
- ATAD2 (ATPase family AAA domain containing 2)
- ATP2A3 (ATPase sarcoplasmic/endoplasmic reticulum Ca2+ transporting 3)
- ATP6V0A1 (ATPase H+ transporting V0 subunit a1)
- ATXN2L (ataxin 2 like)
- BBIP1 (BBSome interacting protein 1)
- CCL17 (C-C motif chemokine ligand 17)
- CENPN (centromere protein N)
- CEP68 (centrosomal protein 68)
- CEP72 (centrosomal protein 72)
- CEP76 (centrosomal protein 76)
- CLCNKB (chloride voltage-gated channel Kb)
- CLU (clusterin)
- CNOT3 (CCR4-NOT transcription complex subunit 3)
- CNOT8 (CCR4-NOT transcription complex subunit 8)
- COCH (cochlin)
- CPD (carboxypeptidase D)
- CRK (CRK proto-oncogene, adaptor protein)
- CTNNA1 (catenin alpha 1)
- CYP1A2 (cytochrome P450 family 1 subfamily A member 2)
- CYTH1 (cytohesin 1)
- DCAF11 (DDB1 and CUL4 associated factor 11)
- DNTTIP2 (deoxynucleotidyltransferase terminal interacting protein 2)
- DPT (dermatopontin)
- DPYSL4 (dihydropyrimidinase like 4)
- DTNA (dystrobrevin alpha)
- DUSP6 (dual specificity phosphatase 6)
- EDA (ectodysplasin A)
- EHD2 (EH domain containing 2)
- EID1 (EP300 interacting inhibitor of differentiation 1)
- EIF4B (eukaryotic translation initiation factor 4B)
- EIF5A (eukaryotic translation initiation factor 5A)
- ENSA (endosulfine alpha)
- EPS15 (epidermal growth factor receptor pathway substrate 15)
- ERG (ETS transcription factor ERG)
- FGFR3 (fibroblast growth factor receptor 3)
- FZD1 (frizzled class receptor 1)
- G6PC2 (glucose-6-phosphatase catalytic subunit 2)
- GFAP (glial fibrillary acidic protein)
- GINS3 (GINS complex subunit 3)
- GREM1 (gremlin 1, DAN family BMP antagonist)
- HAVCR1 (hepatitis A virus cellular receptor 1)
- HNRNPA3 (heterogeneous nuclear ribonucleoprotein A3)
- HSPG2 (heparan sulfate proteoglycan 2)
- HUNK (hormonally up-regulated Neu-associated kinase)
- HUS1 (HUS1 checkpoint clamp component)
- ID4 (inhibitor of DNA binding 4)
- IDH3A (isocitrate dehydrogenase (NAD(+)) 3 catalytic subunit alpha)
- IDH3B (isocitrate dehydrogenase (NAD(+)) 3 non-catalytic subunit beta)
- IDS (iduronate 2-sulfatase)
- IER3IP1 (immediate early response 3 interacting protein 1)
- IFI44L (interferon induced protein 44 like)
- IFNW1 (interferon omega 1)
- IGFBP1 (insulin like growth factor binding protein 1)
- IL22RA1 (interleukin 22 receptor subunit alpha 1)
- INPP5D (inositol polyphosphate-5-phosphatase D)
- INVS (inversin)
- IRF5 (interferon regulatory factor 5)
- ITCH (itchy E3 ubiquitin protein ligase)
- ITGA2B (integrin subunit alpha 2b)
- ITGA4 (integrin subunit alpha 4)
- ITGB5 (integrin subunit beta 5)
- ITPR1 (inositol 1,4,5-trisphosphate receptor type 1)
- JMJD7 (jumonji domain containing 7)
- JUN (Jun proto-oncogene, AP-1 transcription factor subunit)
- KCNK10 (potassium two pore domain channel subfamily K member 10)
- KCNMA1 (potassium calcium-activated channel subfamily M alpha 1)
- KDM4A (lysine demethylase 4A)
- KIAA0509
- KIF18B (kinesin family member 18B)
- KLHL20 (kelch like family member 20)
- KRAS (KRas proto-oncogene, GTPase)
- L1CAM (L1 cell adhesion molecule)
- LAMB4 (laminin subunit beta 4)
- LAMP1 (lysosome associated membrane protein 1)
- LAMP2 (lysosome associated membrane protein 2)
- LILRB3 (leukocyte immunoglobulin like receptor B3)
- LY75 (lymphocyte antigen 75)
- MAPKBP1 (mitogen-activated protein kinase binding protein 1)
- MIA2 (MIA SH3 domain ER export factor 2)
- MRPL24 (mitochondrial ribosomal protein L24)
- NEU2 (neuraminidase 2)
- NFIB (nuclear factor I B)
- NOX4 (NADPH oxidase 4)
- NPAS1 (neuronal PAS domain protein 1)
- NPAS2 (neuronal PAS domain protein 2)
- NPRL3 (NPR3 like, GATOR1 complex subunit)
- NPTN (neuroplastin)
- NPTX1 (neuronal pentraxin 1)
- NR4A3 (nuclear receptor subfamily 4 group A member 3)
- NRXN2 (neurexin 2)
- OAZ2 (ornithine decarboxylase antizyme 2)
- OPRM1 (opioid receptor mu 1)
- P2RY2 (purinergic receptor P2Y2)
- PAX4 (paired box 4)
- PDE4DIP (phosphodiesterase 4D interacting protein)
- PLCE1 (phospholipase C epsilon 1)
- PMAIP1 (phorbol-12-myristate-13-acetate-induced protein 1)
- PPFIBP2 (PPFIB scaffold protein 2)
- PPIA (peptidylprolyl isomerase A)
- PRAMEF11 (PRAME family member 11)
- PRDM5 (PR/SET domain 5)
- PRKG1 (protein kinase cGMP-dependent 1)
- PRNP (prion protein (Kanno blood group))
- PTPN21 (protein tyrosine phosphatase non-receptor type 21)
- PTPN22 (protein tyrosine phosphatase non-receptor type 22)
- RASA1 (RAS p21 protein activator 1)
- RGS9 (regulator of G protein signaling 9)
- RREB1 (ras responsive element binding protein 1)
- RTN3 (reticulon 3)
- SHTN1 (shootin 1)
- SLC26A1 (solute carrier family 26 member 1)
- SOS2 (SOS Ras/Rho guanine nucleotide exchange factor 2)
- SRCAP (Snf2 related CREBBP activator protein)
- ST8SIA3 (ST8 alpha-N-acetyl-neuraminide alpha-2,8-sialyltransferase 3)
- SYNRG (synergin gamma)
- TAF6 (TATA-box binding protein associated factor 6)
- TCF12 (transcription factor 12)
- TCF3 (transcription factor 3)
- TDRD3 (tudor domain containing 3)
- TG (thyroglobulin)
- TGFBR2 (transforming growth factor beta receptor 2)
- TM6SF1 (transmembrane 6 superfamily member 1)
- TMT1A (thiol methyltransferase 1A)
- YRDC (yrdC N6-threonylcarbamoyltransferase domain containing)
- ZNF329 (zinc finger protein 329)
- ZWINT (ZW10 interacting kinetochore protein)

Down-regulated or lower (79):
- BMP7 (bone morphogenetic protein 7)
- YJU2 (YJU2 splicing factor homolog)
- PSME2 (proteasome activator subunit 2)
- IGHM (immunoglobulin heavy constant mu)
- PSPH (phosphoserine phosphatase)
- EED (embryonic ectoderm development)
- GMIP (GEM interacting protein)
- JMJD6 (jumonji domain containing 6, arginine demethylase and lysine hydroxylase)
- RAB11B (RAB11B, member RAS oncogene family)
- CIAO3 (cytosolic iron-sulfur assembly component 3)
- ATP6V1D (ATPase H+ transporting V1 subunit D)
- LINC01558 (long intergenic non-protein coding RNA 1558)
- RAB27A (RAB27A, member RAS oncogene family)
- AP3S2 (adaptor related protein complex 3 subunit sigma 2)
- CYP2A7 (cytochrome P450 family 2 subfamily A member 7)
- ATXN7L1 (ataxin 7 like 1)
- AQP1 (aquaporin 1 (Colton blood group))
- MAPKAPK2 (MAPK activated protein kinase 2)
- CCL13 (C-C motif chemokine ligand 13)
- NOP16 (NOP16 nucleolar protein)
- CHIC2 (cysteine rich hydrophobic domain 2)
- ASGR2 (asialoglycoprotein receptor 2)
- SPINK2 (serine peptidase inhibitor Kazal type 2)
- CDC42EP2 (CDC42 effector protein 2)
- UTP25 (UTP25 small subunit processome component)
- ANKRD36BP2 (ankyrin repeat domain 36B pseudogene 2)
- CDK10 (cyclin dependent kinase 10)
- CTSL (cathepsin L)
- B4GALT1 (beta-1,4-galactosyltransferase 1)
- BSPRY (B-box and SPRY domain containing)
- KDM5A (lysine demethylase 5A)
- FAM149A (family with sequence similarity 149 member A)
- IKBKE (inhibitor of nuclear factor kappa B kinase subunit epsilon)
- BTC (betacellulin)
- CEP97 (centrosomal protein 97)
- SLC25A14 (solute carrier family 25 member 14)
- ZNF586 (zinc finger protein 586)
- APBB2 (amyloid beta precursor protein binding family B member 2)
- KLHL21 (kelch like family member 21)
- CROCC (ciliary rootlet coiled-coil, rootletin)
- STAT5B (signal transducer and activator of transcription 5B)
- HADHB (hydroxyacyl-CoA dehydrogenase trifunctional multienzyme complex subunit beta)
- ASH1L (ASH1 like histone lysine methyltransferase)
- EPHA3 (EPH receptor A3)
- CASKIN2 (CASK interacting protein 2)
- HSPH1 (heat shock protein family H (Hsp110) member 1)
- FKBP4 (FKBP prolyl isomerase 4)
- PTK2B (protein tyrosine kinase 2 beta)
- INPP1 (inositol polyphosphate-1-phosphatase)
- AKR1A1 (aldo-keto reductase family 1 member A1)
- BRCA2 (BRCA2 DNA repair associated)
- MMP1 (matrix metallopeptidase 1)
- EML3 (EMAP like 3)
- RPL39L (ribosomal protein L39 like)
- DEPDC5 (DEP domain containing 5, GATOR1 subcomplex subunit)
- CREBL2 (cAMP responsive element binding protein like 2)
- ANKRD10 (ankyrin repeat domain 10)
- SKIC2 (SKI2 subunit of superkiller complex)
- ARHGAP25 (Rho GTPase activating protein 25)
- HSPA1A (heat shock protein family A (Hsp70) member 1A)
- ZC2HC1C (zinc finger C2HC-type containing 1C)
- CRYZL1 (crystallin zeta like 1)
- GNL3L (G protein nucleolar 3 like)
- CYP17A1 (cytochrome P450 family 17 subfamily A member 1)
- CENPC (centromere protein C)
- RFX5 (regulatory factor X5)
- APOC4 (apolipoprotein C4)
- BNC2 (basonuclin zinc finger protein 2)
- CYLD (CYLD lysine 63 deubiquitinase)
- CCHCR1 (coiled-coil alpha-helical rod protein 1)
- ASB1 (ankyrin repeat and SOCS box containing 1)
- C2 (complement C2)
- DNAJB4 (DnaJ heat shock protein family (Hsp40) member B4)
- RAE1 (ribonucleic acid export 1)
- ESRRA (estrogen related receptor alpha)
- APOBR (apolipoprotein B receptor)
- DSG2 (desmoglein 2)
- TSPAN4 (tetraspanin 4)
- ZNF862 (zinc finger protein 862)
